Hltf Intron Retention-Dependent Feto-Maternal GSE114144 1
Mus musculus, Enrichr library RNAseq Automatic GEO Signatures Mouse

Study: GSE114144
Set type: genes differentially expressed between conditions of a GEO RNA-seq study

Up-regulated or higher (250):
Map7d2 Ncln Gmppb Tmem39a Ganab Slc39a14 Crybg2 Bap1 Gpx1 Arpc4 Myo1f Nid2 Abhd3 Adcy9 Slc30a5 Kdm2b Smpd1 Atp5f1b Syp Slc4a1 H3c2 Lrp10 Emc3 Slc25a25 Ca4
Tmco4 Ssr2 Plcd1 Arhgef16 Napa Arhgef10l Stard8 Tex264 Slc4a2 Cdh3 Gusb Wsb2 Man1a Vps18 Psmb3 Dlx6 Cluh Mrm3 Cpt1b Prmt2 Taldo1 Zfp997 Cdipt Ddb1 Tm9sf1
C2cd2 Coch H2bc14 Nomo1 Sack1g Fgr Tubb4b Atf3 L3mbtl2 Tmem150a Lamb2 Tbcd Slc7a5 Pex14 Plcg2 Stra6 Adam8 Kirrel3 Plbd1 Cdk16 Cyp1a1 AU018091 H2ac15 Crtap Ripor3
Lars2 Psmb2 Ccnb1 Lta4h Dgkz Calr Cog4 Trub2 Itga5 Gaa Slc6a13 Slc5a6 Erdr1x Fcsk Itga3 Ppp2r1a Tmem59l Polr3g Unc13d Alg3 Tmed4 Syna Slc52a3 H2ac6 St8sia5
Tmem14c Asb10 S1pr2 Vnn1 Chid1 Klk8 Ceacam3 Pex5l Trpv2 Slc45a3 Ap2a2 Slc38a7 Gba1 H2bc8 Senp3 Psma5 Ppp1r3g Adsl Kash5 Hyou1 Aar2 Sec13 Ass1 Adap1 Rab5if
Sdf2l1 Spata2l Prelid1 Ndrg1 Ptprf Abcd4 Lamb1 Ldaf1 H2bc11 Vamp8 Abcd1 Ddost Itm2a Nrbp1 Rhob Scn5a Idh2 Adck1 Fcgr1 CAAA01093181.2 Ctsd Naga Sh3tc2 Aplnr Aco1
Gpi1 Tubb2b Slc41a2 Bag6 Gcn1 Ext2 Abcb8 Oas3 Eml2 Sumf1 Slc16a1 Pigs Tubb4a Tmem132e Gch1 Kifc1 Sema4b Adgrg1 Lrrc41 Tpcn1 H2bc9 Nectin2 Hapln4 Slc7a7 Aqp3
H2bc4 Gjb2 Lilrb4a Mief2 Lgals9 Sema4d Calm3 Hmox1 Cd83 Psd4 Folr1 Pi4kb Bptf Ctss Igsf8 Pgam1-ps2 Hbb-y Hspa5 Gm10175 Cdc34 Dynlt1b Mn1 Agfg2 GM20425 Sh3tc1
Sgk2 H2bc12 Smpdl3b Bsg Kank3 Ubac2 Prl4a1 Slc29a1 Sorbs3 Glmp Slc26a7 Exoc3l4 Chpf2 Gtf2h3 Lama5 Tfeb Wdr81 Atg7 Fermt3 Arl6ip5 Id2 Atp5f1a Unc119 Cds1 Tec
Wnt10b Hdac6 Dtx1 Mogs Slc35f2 Plin2 Bop1 Slc12a7 Gm6166 Psap Mtch1 Naxe Scnn1b Gcm1 Ccnb2 Cd320 Gdpd2 Mt1 Klhl21 Mpeg1 Cebpb Atp6v0d1 Adgre1 Dnajc16 Cmtm7

Down-regulated or lower (248):
1700025G04Rik, 1700028B04Rik, 9930111J21Rik2, AC132444.6, Acer2, Acvr1, Adam23, Afdn, Aida, AIM1, Akt3, Ankrd11, Ankrd17, Aoc1l1, Aoc1l2, Apc, Arfgef1, Arhgap21, Arhgap29, Arid1a, Arid2, Asap2, Atp2b1, Atrnl1, AU015836,
Bach2, Baz2b, Bdh2, Bend4, Bicd1, Bicral, Bltp1, Braf, Brd3, Brd4, Ca5b, Catsperg1, Cbx5, Ccnjl, Ccser2, Cdk14, Cdk19, Cdkn1c, Ceacam-ps1, Cep350, Cep57l1, Chd6, Cmah, Cnot6l, Cpm,
Cracr2b, Cramp1, Crtc3, Cts6, Ctsj, Ctsq, Ctsr, Cttnbp2nl, Cyp39a1, Dbf4, Ddi2, Ddrgk1, Ddx46, Dgkk, Diaph2, Dmd, Dnai7, Dnajc1, Dnm3, Dock11, Dock5, Dst, Edrf1, Efr3b, Eif3j1,
Eif4e3, Elk4, Eml5, Eri1, Etl4, Fabp5, Fam107a, Fam131b, Fam133b, Fam167a, Fam20b, Fem1c, Fnbp1l, Foxk1, Foxp1, G2e3, Gab2, Gabpb2, Gatad2b, Gbp7, Gclc, Gja4, GM11027, Gm15446, Gm15737,
Gm16223, Gm17132, Gm18294, GM21750, GM21833, GM21967, Gm37102, Gm42669, Gm44984, Gm45038, Gm4631, Gm6325, Golgb1, Gpr146, Gpr171, Gulp1, H2-T24, Hhat, Hipk2, Hivep1, Hk1, Hltf, Homer2, Htr1d, Igf2,
Igfbp3, Irak4, Irf2, Jph4, Kat6a, Kcnk5, Kcnk6, Kif18a, Klf13, Klf7, Kmt2a, Kmt2c, Kmt2e, Krit1, Lcor, Lepr, Lipe, Lpin1, Lpp, Lrp6, Ly6g6c, Macf1, Maml2, Map4k5, Marf1,
Mbd5, Mchr1, Mkln1, Mpp4, Mrgprc2-ps, Mtf1, Muc4, Mxi1, Myh10, N4bp1, N4bp2, Ncoa2, Ncoa6, Nfat5, Nktr, Nphp3, Nppb, Npr3, P2ry14, Pde7a, Phf21a, Pik3r1, Pkd1l1, Plac9, Plcb4,
Plvap, Pnisr, Prdm10, Prdm2, Prex2, Prr35, Prrg3, Psmb11, Rab22a, Ralgps2, Rbm25, Rdx, Rfx2, Rfx7, Rgs4, Rimbp2, Rnf216, Rrbp1, Rsf1, Safb, Sbf2, Scaf11, Sec22c, Senp7, Serinc5,
Sh3bgrl2, Shroom4, Sik2, Skil, Slc29a2, Slc30a3, Slc60a1, Smarcad1, Smg6, Snapc3, Sox11, Spaca6, Spen, Srsf11, Stc1, Stox1, Tab2, Taf4, Tagap1, Tcf20, Tead1, Timp3, Tmcc1, Tmem254, Tmtc2,
Tppp, Tspan18, Ttn, Txlng, Ube2h, Usf3, Usp6nl, Utrn, Vkorc1l1, Vmn2r122, Zc3h7a, Zdbf2, Zfhx3, Zfp318, Zfp582, Zfp609, Zfp652, Zfp869, Zfp91, Zfp964, Zmiz1, Zmynd11, Zranb1
